Organism: Homo sapiens
Source: Enrichr library LINCS L1000 Chem Pert
Set type: genes differentially expressed after treatment with a drug or compound
Resource: https://clue.io/

Up-regulated or higher (111):
ARID4B ATF3 AZIN1 AZU1 BAZ1A BIRC3 BMP2 BMP7 BRCA1 BTG3 CCL19 CCL20 CCL5 CCN1 CCN3 CCNB1IP1 CD9 CDK12 CDK7 CDKN1A CDKN1B CDKN2AIP CEBPG CENPU CGRRF1
CLC CLEC2B CLK4 COCH CSRP2 CTSG CXCL8 CXCR4 CYP1B1 DDB2 DDIT3 DEFA4 DLX2 DNAJB2 EGR1 ELANE EREG EZH2 FOSL1 FOXO3 FXYD6 GADD45A GADD45B GEM GNAS
GOLGA8H H1-0 H1-2 IFRD1 IGF2BP2 ING3 INPP1 ISG20 KHDC4 KRT17 LOC388796 LTF MAFF MCM7 NFKBIB NFKBIE NR4A1 NR4A3 NUSAP1 ODC1 OLFM4 OLFML2A PALLD PARP2 PEA15
PHYH PLPP3 PMAIP1 PPM1D PPP1R15A PPP2R3C PSPC1 PTBP2 QPCT RAD51C RBKS RELB RFC2 RNASE3 RSRC2 SCML1 SERPINB2 SLC16A6 SLC47A1 SNAPC1 SNHG32 STAR TAF9 TIPARP TKTL1
TPSAB1 TPSB2 TSC22D2 TUBB2A TUFT1 YBX3 ZHX2 ZNF267 ZNF274 ZNF410 ZNF804A

Down-regulated or lower (82):
- AKR1C3 (aldo-keto reductase family 1 member C3)
- AMIGO2 (adhesion molecule with Ig like domain 2)
- ARL4C (ARF like GTPase 4C)
- ARPC1B (actin related protein 2/3 complex subunit 1B)
- B3GNT1
- C1GALT1C1 (C1GALT1 specific chaperone 1)
- C1QB (complement C1q B chain)
- CA12 (carbonic anhydrase 12)
- CALU (calumenin)
- CCND1 (cyclin D1)
- CD14 (CD14 molecule)
- CD300A (CD300a molecule)
- CFB (complement factor B)
- CFI (complement factor I)
- CP (ceruloplasmin)
- CTSC (cathepsin C)
- CTSZ (cathepsin Z)
- DAG1 (dystroglycan 1)
- DHCR24 (24-dehydrocholesterol reductase)
- EIF5A (eukaryotic translation initiation factor 5A)
- FABP5 (fatty acid binding protein 5)
- FGA (fibrinogen alpha chain)
- FXYD5 (FXYD domain containing ion transport regulator 5)
- GNPTAB (N-acetylglucosamine-1-phosphate transferase subunits alpha and beta)
- HACD2 (3-hydroxyacyl-CoA dehydratase 2)
- HSPA8 (heat shock protein family A (Hsp70) member 8)
- IDH1 (isocitrate dehydrogenase (NADP(+)) 1)
- IGFBP3 (insulin like growth factor binding protein 3)
- IGFBP5 (insulin like growth factor binding protein 5)
- IQGAP1 (IQ motif containing GTPase activating protein 1)
- ITPR3 (inositol 1,4,5-trisphosphate receptor type 3)
- JADE2 (jade family PHD finger 2)
- KIF20A (kinesin family member 20A)
- KLHL23 (kelch like family member 23)
- KRT18 (keratin 18)
- KRT7 (keratin 7)
- LAMB1 (laminin subunit beta 1)
- LOX (lysyl oxidase)
- LOXL2 (lysyl oxidase like 2)
- LPCAT1 (lysophosphatidylcholine acyltransferase 1)
- LRP8 (LDL receptor related protein 8)
- MAGEA3 (MAGE family member A3)
- MAGEA6 (MAGE family member A6)
- MDFIC (MyoD family inhibitor domain containing)
- ME1 (malic enzyme 1)
- MMD (monocyte to macrophage differentiation associated)
- MPZL1 (myelin protein zero like 1)
- PDIA6 (protein disulfide isomerase family A member 6)
- PDZK1IP1 (PDZK1 interacting protein 1)
- PFN2 (profilin 2)
- PGK1 (phosphoglycerate kinase 1)
- PIK3C2B (phosphatidylinositol-4-phosphate 3-kinase catalytic subunit type 2 beta)
- PLK1 (polo like kinase 1)
- PLOD1 (procollagen-lysine,2-oxoglutarate 5-dioxygenase 1)
- PLOD2 (procollagen-lysine,2-oxoglutarate 5-dioxygenase 2)
- PTGIS (prostaglandin I2 synthase)
- PTP4A2 (protein tyrosine phosphatase 4A2)
- PXDN (peroxidasin)
- RARRES1 (retinoic acid receptor responder 1)
- S100A9 (S100 calcium binding protein A9)
- SCNN1A (sodium channel epithelial 1 subunit alpha)
- SEZ6L2 (seizure related 6 homolog like 2)
- SFN (stratifin)
- SLC39A6 (solute carrier family 39 member 6)
- SPP1 (secreted phosphoprotein 1)
- ST6GAL1 (ST6 beta-galactoside alpha-2,6-sialyltransferase 1)
- STEAP3 (STEAP3 metalloreductase)
- TF (transferrin)
- TM4SF1 (transmembrane 4 L six family member 1)
- TMEM14A (transmembrane protein 14A)
- TMT1A (thiol methyltransferase 1A)
- TPBG (trophoblast glycoprotein)
- TPD52L1 (TPD52 like 1)
- TPM2 (tropomyosin 2)
- TSPAN13 (tetraspanin 13)
- TUSC3 (tumor suppressor candidate 3)
- TXN (thioredoxin)
- UCHL1 (ubiquitin C-terminal hydrolase L1)
- VSIG4 (V-set and immunoglobulin domain containing 4)
- WIF1 (Wnt inhibitory factor 1)
- ZMYND8 (zinc finger MYND-type containing 8)
- ZNF652 (zinc finger protein 652)

Set: LJP006 HCC515 24H-mitoxantrone-0.12
